GSE169571 0 V 1 DEXAMETHASONE MOUSE
Mus musculus, Enrichr library RummaGEO DrugPerturbations 2025

Study: GSE169571
Set type: genes differentially expressed after treatment with a drug or compound
Resource: https://rummageo.com/

Up-regulated or higher (820):
Abca9, Abcb7, Abcc5, Abcg4, Ccr10, Acp2, Acvr2b, Adam19, Adamts10, Adamts20, Adamts1, Adcyap1r1, ADH1C, Adora1, Adra2a, Adrb3, Afap1l2, Afdn, Aggf1, Ago1, Ahnak2, Ahr, Aimp2, Akap5, Akap8,
Akt3, Aldh1a3, Alox5, Anapc2, Ankrd12, Ankrd23, Ap3m2, Apln, Aplnr, Aqp7, Arap1, Arhgap18, Arhgap22, Arhgap29, Arhgap30, Arhgap32, Arhgef15, Arhgef2, Arhgef40, Arhgef6, Arid1a, Arid3a, Arid3b, Arid5a, Arl10,
Arl4c, Armh4, Arrdc4, Asap3, Asb8, Asdurf, Aspa, Asxl1, Atf7ip, Atp1b4, Atp2b2, Atp5mc2, Atrx, Atxn7l2, B3galt2, Bahcc1, Baz1b, Bbc3, Bcl2l11, Bcl6b, Bcl7a, Bcl9, Bcorl1, Bdnf, Bhlhe40,
Bhlhe41, Brd2, Btbd8, Btc, Btnl2, C1qtnf1, C1qtnf2, C3ar1, Ca8, Calm2, Camkv, Card10, Carf, Caskin2, Casp7, Casp8ap2, Cass4, Cav2, Cavin2, Ccdc125, Ccdc167, Ccdc170, Ccdc69, Ccdc8, Ccl2,
Ccn5, Ccnd1, Ccnd2, Ccnt2, Ccr2, Ccr3, Cd180, Cd247, Cd248, Cd274, Cd28, Cd79a, Cd83, Cd93, Cdc25b, Cdc42ep1, Cdc42ep3, Cdc42ep5, Cdc42se1, Cdon, Cecr2, Cenpa, Cep162, Cers4, Cetn2,
Cfap61, Chd2, Chek2, Chp2, Chst1, Ciita, Clca2, Clcf1, Cldn1, Cldn5, Clec14a, Clec7a, Cnrip1, Cntn2, Col17a1, Col8a1, Colgalt2, Cpeb4, Cpne2, Cpsf6, Cpt1a, Creb1, Crhr2, Csde1, Csnk2a1,
Ctdsp2, Ctsc, Cubn, Cwf19l2, Cxcr3, Cxxc5, Cyb5b, Cyb5d1, Cybb, Cygb, Cys1, Cysltr1, Cyth4, Dab2, Dach1, Dach2, Dact1, Dact2, Dact3, Dbp, Dcdc2b, Dchs1, Dclre1c, Dcun1d1, Ddah2,
Ddit3, Ddr1, Ddr2, Dedd2, Def6, Cr2, Dele1, Dennd1c, Dennd2c, Dgkz, Cit, Hrh2, Dido1, Dipk2b, Disp1, Dixdc1, Dll4, Dmd, Dmtn, Dnaaf2, Dnm1, Dok4, Dpy19l3, Dpysl2, Dtx3l,
Dusp10, Dusp7, Dync1li2, Dynlt3, Dzip1, E2f2, Ebf2, Ebf4, Ecscr, Eda2r, Edn3, Eeig1, Efcc1, Efna1, Egfl7, Egr3, Ehd2, Emilin3, Entpd5, Eny2, Epb41l1, Epb41l3, Epb41l4a, Ephb4, Ephx3,
Epm2aip1, Erbb3, Erg, Etfrf1, Ets1, Ets2, Eva1b, Evi2a, Evx2, Exd2, Exoc3l2, Exph5, F11r, Fam111a, Fam167a, Fam171a2, Fam199x, Fam217b, Fancc, Fap, Fat4, Fbxl12, Fbxo3, Fcho2, Fem1c,
Fgf5, Fgf7, Fgf9, Fgfr4, Fhit, Fktn, Fli1, Flrt2, Flt3l, Fmnl1, Fmo1, Fn3krp, Fnbp1, Fnip1, Foxd3, Frmd7, Fscn1, Fsd1l, Fxr1, Fzd2, Fzd7, G0s2, Gabpb2, Gask1a, Gask1b,
Gata3, Gfod1, Gimap1, Gimap4, Gipc3, Gja5, Gjb3, Glis2, Gls, Gna15, Gnaz, Gne, Gng11, Gnl3l, Gpam, Gpd1l, Gpr34, Gpr4, Grk2, Gspt1, Gss, Gstt1, Gucy1b1, Gxylt1, Gxylt2,
Hacd4, Has3, Hcar1, Hcar2, Hcn4, Hes2, Hey1, Heyl, Hhex, Hic1, Hid1, Hivep3, Hmg20a, Hnrnpu, Hoxa2, Hoxa3, Hoxa7, Hoxb5, Hoxb6, Hsf2, Hyal1, Hycc2, Hypk, Icam1, Icam2,
Id4, Iffo1, Ifit2, Ift122, Il10ra, Il10rb, Il12b, Il12rb2, Il16, Il33, Impa2, Inka2, Inpp1, Insyn2b, Ints6l, Iqce, Irf1, Irf2bpl, Itgav, Itgb4, Itgb8, Itih6, Itpkb, Iws1, Jade1,
Jak3, Jam2, Jmjd4, Kank2, Kazn, Kcnc2, Kcnc4, Elk3, Kcnj2, Kcnj8, Kctd19, Kdm6b, Kdr, Khnyn, KIAA0408, KIAA1755, Kidins220, Kif26a, Kitl, Klf10, Klf3, Klhl5, Kmt2e, Krt18, Krt222,
Krt8, Lama4, Lasp1, Lcor, Ldlrap1, Lepr, Lgi2, Lhb, Lhfpl2, Lhx2, Lima1, Lin7c, Lin9, Lix1, Lnpk, Lpar4, Lratd2, Lrp2bp, Lrrc25, Lrrc36, Lrrc39, Lrrc55, Lrrcc1, Lrrn4cl, Luc7l3,
Lurap1, Ly6h, Lyl1, Lypla1, Macir, Man1a, Map3k1, Map3k12, Map6, Mapk11, Mapk3, Marcks, Mbd4, Mbd6, Mcm9, Mdfic2, Meis1, Meox1, Meox2, Mex3b, Mfng, Mfsd12, Mgat3, Micu3, Mid1ip1,
Mlec, Mllt3, Mmp11, Mmrn2, Mnt, Mob1b, Mocos, Morc1, Mov10, Pfn2, Mphosph8, Mphosph9, Mpp2, Mpv17l, Mrc2, Mrgprf, Msl3, Mtcp1, Mthfd1l, Mtx3, Mxra7, Mycn, Myct1, Myf5, Mylip,
Mylk4, Myo1f, Myo6, Myocos, Myod1, Myoz3, N4bp2l1, N4bp3, Naa40, Nav1, Nbeal1, Ncapd2, Ndst1, Necab3, Nectin2, Nedd4, Nemp1, Neurl1b, Neurl3, Nfatc4, Nfe2l2, Nipsnap2, Nkg7, Nlgn1, Nmrk1,
Nmt2, Nol4l, Nol6, Nos2, Notch3, Npr1, Nr1d2, Nr2f2, Tec, Nr5a2, Nrarp, Nrg4, Nrp1, Nrp2, Ntn5, Ntng2, Nxpe4, Nynrin, Oaf, Obsl1, Olfml1, Opa1, Id3, Osr2, P2ry12,
P2ry13, P2ry2, Palm, Pank2, Paqr7, Parp14, Parp16, Parp9, Pax7, Pbx2, Pcdh1, Pcdh12, Pcdh17, Pcdh18, Pcdhgc3, Pcdhgc5, Pde4b, Pdgfa, Pdk1, Pdp1, Pdpn, Pdzd2, Per3, Pfkfb3, Pgap6,
Phf21b, Phldb1, Phldb2, Pias3, Pik3ap1, Pik3c2b, Pla2g15, Plau, Plcb2, Plcg2, Plekha6, Plekhg3, Plekhh3, Plekho2, Plk2, Plxdc1, Plxna3, Plxnb2, Plxnc1, Podn, Podxl, Pole, Polm, Pou2f2, Pou3f1,
Ppargc1b, Ppfia4, Ppm1k, Ppp1r16b, Ppp1r3a, Prepl, Prkaa2, Prkg1, Proser1, Prpf18, Prr12, Prrg4, Prrt2, Prrx2, Prss23, Psmb9, Psmc1, Psmc6, Ptafr, Ptch1, Ptch2, Ptger4, Ptges, Ptgfr, Ptgir,
Ptgs2, Ptpn12, Ptpn6, Ptpn7, Ptpre, Pwwp3a, Pygo2, Qtgal, Rab3d, Rab3il1, Rabl3, Ralgds, Rap2a, Rap2b, Rarg, Rasa4, Rasal3, Rasgef1a, Rasgrf2, Rasgrp3, Rassf10, Rassf9, Rbl1, Rbm43, Rcor2,
Rcsd1, Rel, Rem1, Rfx2, Rfx5, Rfx7, Rgl1, Rgmb, Rgs7bp, Rhebl1, Rigi, Rin1, Rmdn1, Rnase13, Rnasel, Rnd3, Rnf145, Rnf213, Rnf24, Ro60, Rps6kc1, Rsrc2, Rtl3, Rtp3, Rufy2,
S1pr2, S1pr3, Sacs, Sall4, Samd5, Samd9l, Sc5d, Scamp5, Scara3, Scarf1, Sdf4, Sele, Selp, Sema6a, Sema6d, Senp7, Sepsecs, Septin1, Septin10, Septin4, Serbp1, Serinc5, Sertad4, Sesn3, Setd1b,
Sfxn2, Sfxn3, Sh3tc2, She, Shprh, Sirpa, Six4, Skil, Slc12a7, Slc16a11, Slc16a4, Slc16a7, Slc25a12, Slc25a23, Slc25a35, Slc25a42, Slc27a6, Slc29a2, Slc2a12, Slc30a1, Slc38a9, Slc46a3, Slc66a3, Slco2b1, Smad7,
Smim24, Snai2, Snapc3, Sncaip, Snx13, Snx22, Socs5, Sox10, Sox18, Sox7, Sp1, Sp100, Sp3, Spaca6, Spata1, Spata13, Spata3, Specc1, Spem3, Spred2, Sptbn2, Srr, Srrm4, St3gal6, St8sia4,
Stac, Stard9, Stat2, Sting1, Stk35, Stx2, Stxbp1, Sugt1, Swap70, Sync, Synpo2, Syt7, Tap1, Tbc1d15, Tceal5, Tceal7, Tcf15, Tcf3, Tcirg1, Tctn1, Tedc2, Tek, Tepsin, Tet1, Tfe3,
Themis2, Tia1, Tigar, Timeless, Timm17a, Tjp1, Tlcd5, Tll2, Tlr2, Tlr9, Tmc8, Tmed8, Tmem179, Tmem18, Tmem245, Tmem71, Tmem86a, Tmem88, Tmod2, Tmod3, Tmprss6, Tnf, Tnfaip3, Tnfrsf18, Tnfrsf19,
Tnk2, Lcp1, Trarg1, Trdmt1, Trerf1, Trib2, Trim13, Trim21, Trpc3, Trpm6, Trpm7, Tspan13, Tspan15, Tspan2, Tub, Uba2, Ube3a, Unc5b, Upf3b, Ushbp1, Usp33, Vangl2, Vegfa, Vegfc, Veph1,
Vgll4, Vps13a, Vsig10l, Vsir, Wdr37, Wdr54, Wdr81, Wnt10b, Wnt5a, Wwp1, Xcr1, Xiap, Xirp2, XNDC1N, Xpo1, Xylt2, Yes1, Yipf7, Ypel2, Zbtb14, Zbtb38, Zbtb4, Zbtb5, Zbtb7a, Zdhhc24,
Zeb2, Zfp280c, Zfp319, Zfp36l2, Zfp445, Zfp503, Zfp526, Zfp608, Zfp629, Zfp641, Zfp750, Zfta, Zkscan14, ZNF324, ZNF395, ZNF397, ZNF446, ZNF597, Zranb2, Zscan26

Down-regulated or lower (1043):
6430548M08Rik A4galt Abca1 Abcc8 Abhd15 Abhd16a Abhd2 Abhd6 Abl2 Ace Acer2 Acsl4 Acss3 Acta1 Actb Actg1 Actn3 Actn4 Actr3b Acvrl1 Adamts12 Adamts14 Adamts15 Adamts9 Adamtsl2
Adarb1 Adcy5 Adcy9 Adgrg1 Adgrg2 Adora2b Adpgk Adprs Aff1 Agap2 Agfg2 Ahcyl1 Ahdc1 Akap13 Aldh1l1 Alg3 Alkal2 Alpk2 Amotl1 Ampd3 Anapc13 Anapc15 Anapc16 Angpt4 Ank
Ankrd13a Ankrd44 Ankrd9 Ap4b1 Ap4m1 Apbb3 Apold1 Aqp11 Arfgap3 Arhgap25 Arhgap26 Arhgap27 Arhgap35 Arhgap39 Arhgef10 Arhgef26 Arhgef3 Arl4a Arl4d Armc2 Arpc2 Arrdc2 Dok1 Asb10 Asb5
Atf6b Atmin Atosa Atosb Atp10a Atp11a Atp1a1 Atp1b3 Atp8b3 Axin1 B4galnt4 B4galt1 B4galt3 B4galt4 Bcl10 Bcl2l1 Birc2 Bloc1s3 Bmal1 Bmp8a Bnip5 Boc Brinp2 Brip1 Brme1
Brpf3 Brwd1 Bsg Btg2 Ca4 Ca9 Cab39l Cables1 Cachd1 Cacng7 Calm1 Calml3 Camk2n1 Camsap1 Camsap2 Capn2 Card14 Cask Castor1 Ccdc134 Ccdc141 Ccdc71l Ccdc88a Ccl17 Ccl19
Ccn1 Ccn2 Ccnl1 Ccno Ccsap Cd164 Cd27 Cdc37l1 Cdc42se2 Cdh11 Cdh3 Cdhr3 Cdipt Cdk17 Cdk5rap1 Cdk9 Cdkn1a Cdr2 Cebpd Cela2a Cgref1 Chchd7 Chd7 Chd9 Chka
Chn2 Chrd Chst11 Chst15 Chsy3 Cimap1d Cldn10 Clic4 Clint1 Cmtm1 Cmtm8 Cnksr3 Cnn3 Cnst Col4a1 Coro2a Coro2b Cpeb2 Crb3 Csad Csnk1d Csrnp1 Csrp1 Cstpp1 Ctdspl
Ctnnd1 Ctps1 Cxxc1 Cyb561 Cyp27b1 Cyria Cyth3 Dab2ip Dag1 Dapk1 Dcaf5 Dcbld2 Dclre1b Dctn4 Dcun1d3 Ddah1 Ddb1 Ddit4 Ddost Ddx21 Dedd Dennd3 Dennd4a Depp1 Des
Det1 Dgka Dgkh Dgki Dguok Dhrs3 Dhx8 Dicer1 Dip2b Dkk3 Dlg5 Dmxl2 Dnajb13 Dnm3 Doc2b Dock9 Dok7 Dolpp1 Dop1b Dpep1 Dpf1 Dpp9 Dse Dst Dus2
Dusp14 E2f3 E2f4 Ebag9 Ebpl Eci2 Edem3 Edn1 Eef1d Efnb1 Efr3b Egfr Egln2 Eif2ak4 Eif4ebp1 Elf3 Ell2 Elmo2 Enc1 Enho Entrep1 Epb41l4b Eps15 Ercc1 Ercc5
Errfi1 Esam Esyt2 Eva1c Ext2 Ezr Faap100 Fam107a Fam110b Fam117b Fam120a Fam161b Fam163b Fam168b Fam220a Fam78b Fam89a Farp1 Fas Fbh1 Fbxo27 Fbxo28 Fbxo32 Fbxo34 Fbxo7
Fbxw11 Fbxw4 Fbxw8 Fdx2 Fermt2 Fgd4 Fgfr2 Fgfr3 Fhip2a Fkbp5 Fkbp9 Fmnl2 Fndc3b Fnip2 Fosl1 Fosl2 Foxo1 Foxo3 Foxred2 Frat1 Frat2 Frmd4a Frmd4b Fscn2 Fst
Fth1 Fut8 Fyb2 Fzd8 G6pc3 G6pdx Gadd45g Gadl1 Galns Galnt10 Garre1 Gcnt1 Gcnt2 Gdap1 Gdap2 Gdpd5 Ggh Ggt5 Ggta1 Glb1l2 Gldc Glul Gmeb2 Gna13 Gnb1
Gnrhr Golm1 Gpat4 Gpatch4 Gper1 Gpld1 Gpr146 Gpr157 Gpr17 Gpr31 Gprc5a Gpt2 Gramd1b Gramd2a Gramd2b Grb10 Greb1 Grem2 Gsn Gtf2ird1 Gtf3c3 H6pd Hacd2 Hacd3 Hapln1
Hbegf Heatr1 Heatr5a Heca Hectd1 Hecw2 Heph Hif3a Hikeshi Hip1r Hipk1 Hipk2 Hmgcs2 Hnrnpll Hoga1 Hp Hr Hrh1 Hspa2 Htra1 Ica1l Ido1 Ier5 IFI27L2 Ifngr1
Ift25 Igdcc3 Igdcc4 Igfn1 Il11ra1 Il15ra Il17rc Il1r1 Il1r2 Il1rl1 Il1rl2 Il4ra Il6ra Inca1 Inf2 Inpp5a Insl6 Ints2 Ints3 Ip6k2 Ipo9 Irak1bp1 Irak2 Irak3 Irf2bp2
Irf4 Itgb5 Itpk1 Itpr1 Itpr3 Itpripl1 Ivns1abp Jade2 Jaml Jcad Jmjd1c Jmy Jup Kank1 Kank3 Kbtbd11 Kcmf1 Kcna5 Kcnab3 Kcnd3 Kcnf1 Kcng3 Kcnip3 Kcnj12 Kcnk6
Kcnt1 Kdelr2 Kdm4a KIAA0040 KIAA2012 Kif16b Kif3c Kifc3 Klf15 Klhdc3 Klhl2 Klhl21 Klrg2 Krt80 Lamc2 Lancl3 Lats2 Lcn2 Ldlr Lgr4 Lgr5 Limd1 Limk2 Lims2 Lingo3
Lipe Lmf1 Lmnb1 Lmtk2 Lnx1 Lox Lpin2 Lpin3 Lrch1 Lrfn5 Lrg1 Lrig1 Lrp1 Lrp5 Lrp6 Lrrc58 Lrrc59 Lrrc8b Lrrc8c Lrrtm3 Lsm11 Lsm4 Lvrn Ly6g6d Ly6g6f
Lypd8 Lyve1 Mad2l2 Mafb Maff Mafk Mall Man2a1 Map2k3 Map3k4 Map3k6 Gck Map4k2 Map4k4 Map7d2 Mast2 Max Maz Mcc Mcf2l Mcrs1 Med13 Med13l Med26 Megf8 Men1
Mertk Mgat4a Mgat4b Mical3 Mid2 Mideas Mindy3 Mnd1 Mocs1 Morn4 Mosmo Mpg Mpi Mpnd Mpo Mprip Mpzl1 Mras Mrln Mrpl54 Mrtfb Ms4a4a Ms4a8a Msrb1 Mstn
Mta1 Mthfd2 Mtmr1 Mtmr2 Mtnr1b Mtr Mtss1 Mtss2 Musk Mxd4 Mybpc2 Myh11 Myl9 Myo10 Myo18a Myo1h Myrip Myzap Naa20 Nacc2 Nadk Napa Natd1 Ncf1 Nck2
Nckap1 Ncoa1 Ncoa5 Ndrg1 Ndrg3 Nedd4l Nek7 Net1 Neto1 Neto2 Neurl1a Nfil3 Nfkbia Nfkbiz Nhsl1 Nhsl2 Niban1 Niban2 Noct Nol10 Notch1 Notch4 Npc1 Npepl1 Npnt
Nr4a1 Nrip1 Nt5e Ntmt1 Nucb2 Nudt18 Nudt19 Nudt6 Nup210 Nup93 Nup98 Ociad1 Odc1 Olfml3 Orai2 Osbpl11 Otub1 Otud3 Oxct1 P4ha2 Pabir1 Pak2 Pag1 Papss2 Pard6b
Paxip1 Pcdh20 Pcnx1 Pcsk6 Pcyt1b Pde1a Pde2a Pde3a Pde4c Pde7a Pebp1 Peds1 Peli1 Peli2 Perp Pex10 Pfkfb4 Pfkp Pgap2 Pgap3 Pgm3 Phc2 Phf20 Phf7 Phlda1
Phlpp1 Phospho1 Phyhd1 Pi15 Pid1 Piezo1 Piga Pih1d1 Pik3r6 Pilra Pim3 Piwil2 Pja1 Pkdrej Pkp2 Pkp4 Pla1a Pla2g7 Plce1 Pld1 Pld5 Plekha3 Plekhd1 Plekhf1 Plekhg1
Plekhm2 Plin4 Plod2 Plpp6 Pmaip1 Pmepa1 Pmm1 Pnkd Pnmt Pofut2 Pole4 Rbp7 Ppara Ppard Ppfibp1 Ppil6 Ppp1r12c Ppp1r13b Ppp1r3c Ppp2cb Ppp2r2d Ppp6r3 Prdm2 Preb Prickle3
Prkacb Prkcd Prkch Prmt8 Proser2 Prr13 Prr5 Prr5l Prrg3 Prss50 Pskh1 Psmd8 Ptgfrn Ptpmt1 Ptpn1 Ptpn11 Ptpn21 Ptpn22 Ptpn9 Ptprf Ptprj Pttg1ip Tns1 Pycr1 Qsox1
Rab11fip3 Rab20 Rab3b Rab5c Rabgef1 Ralbp1 Raly Ramp2 Rapgef2 Rapgef4 Rasgef1b Rbfox3 Rbm38 Rbm47 Relt Rest Retreg1 Rfx1 Rgcc Rgs2 Rhbdf1 Rhbdl3 Rhob Rilpl1 Rin2
Rin3 Ripk4 Ripor2 Rln3 Rnf126 Zfp36 Rnf144b Rnf169 Rnf2 Ror1 Rpgrip1 Rpl18a Rpl26 Rpl29 Rpl6 Rpn1 Rprml Rps2 Rps20 Rps27a Rps5 Rras2 Rsad1 Ruvbl1 S100a10
S100pbp S1pr1 Samd10 Samhd1 Sar1a Saysd1 Sbds Sbf1 Sbf2 Sbk2 Sbk3 Scamp2 Scn7a Scrib Sdc4 Sec13 Sec14l1 Sec24a Sec24d Sec61b Selenow Sema4c Sema6b Septin9 Serinc3
Serpine1 Sertad1 Sertad2 Sesn1 Setbp1 Setdb2 Sf3b1 Sgk3 Sgo1 Sgsm2 Sgsm3 Sh2b3 Sh2d3c Sh3bp4 Sh3gl1 Sh3pxd2a Shc2 SIAH1 Sik1 Sik3 Sil1 Sipa1l2 Slc10a6 Slc13a3 Slc15a4
Slc16a9 Slc19a3 Slc20a2 Slc25a21 Slc25a25 Slc25a30 Slc25a32 Slc25a33 Slc25a5 Slc29a1 Slc2a3 Slc30a2 Slc31a2 Slc35e4 Slc38a2 Slc38a4 Slc39a14 Slc3a2 Slc41a2 Slc43a3 Slc4a2 Rft1 Slc52a3 Slc5a12 Slc6a4
Slc7a5 Slc7a8 Slc9a1 Slc9a3 Slco4a1 Smad3 Smarcd3 Smcr8 Smg1 Smim1 Smim19 Smim3 Smox Snap29 Snapc2 Snph Snrk Snrpa1 Snrpn Snta1 Snx6 Sorbs3 Sort1 Sox13 Sox17
Sox4 Sox9 SPATA31F1 Spata31f3 Spata6 Sphk1 Sphk2 Spire1 Spns1 Spns2 Spock2 Spon1 Spryd7 Spsb1 Sptan1 Sptbn1 Sptssa Sra1 Srcin1 Srebf2 Srf Srgap2 Srl Srm Srsf4
Ssrp1 St3gal1 St3gal3 St6galnac2 St8sia6 Stc1 Stc2 Stim2 Stk24 Stk32c Ston1 Stt3b Sult1a1 Sumo3 Sun2 Supt3 Susd1 Susd2 Susd6 Sybu Syde2 Syk Syne1 Synj2 Sys1
Syt3 Syt8 Sytl1 Tacc1 Taf8 Tagap Tamalin Tanc1 Tbc1d7 Tbc1d9b Tbck Tcerg1l Tcf7l1 Tcim Tcp11l2 Tead4 Tent5a Tent5b Tes Tfcp2l1 Tgfb3 Tgfbr3 Tgm2 Thnsl1 Thoc5
Thoc6 Tinagl1 Tiparp Tirap Tk2 Tlr4 Tlr7 Tm2d3 Tm9sf2 Tmeff2 Tmem100 Tmem123 Tmem134 Tmem135 Tmem185a Tmem192 Tmem222 Tmem252 Tmem37 Tmem63a Tmem87b Tmie Tmod4 Tmpo Tnnc2
Tns2 Tob2 Togaram2 Tpgs2 Tppp Tprn Tpst2 Tpx2 Trappc10 Trib1 Trim2 Trim26 Trim28 Trim29 Trim3 Trim63 Trp53inp1 Trpt1 Trpv4 Tsc22d1 Tsc22d3 Tspan5 Tspyl2 Ttc21a Ttc21b
Ttll7 Ttpal Ttyh1 Tubb2a Txnrd3 Ubac2 Ubap1 Ube2j1 Ube2s Ubr2 Ubxn10 Ubxn7 Ucn Ucp2 Ucp3 Ugcg Uhrf2 Unkl Urb1 Usp3 Usp53 Usp54 Uspl1 Uvrag Vac14
Vasn Vav3 Vill Vipr2 Vldlr Vps72 Vwa3a Wasf2 Wbp1l Wdfy2 Wls Wnk1 Wsb2 Xk Xpot Xrra1 Xtbd1 Ybx1 Ybx3 Ywhaz Zbed4 Zbtb21 Zbtb47 Zbtb7b Zc3h10
Zcchc2 Zdhhc14 Zfand4 Zfhx3 Zfp217 Zfp410 Zfp592 Zfp697 Zfp740 Zhx2 ZNF180 ZNF189 ZNF623 Znfx1 Zswim9 Zxdc Zyx
